Gene set: CLDN19
Organism: Homo sapiens
Source: Harmonizome dataset CM4AI KOLF21J CRISPRi Gene Perturbation Atlas
Set type: gene perturbation
Association: gene-gene perturbation associations by differential expression of gene A following perturbation of gene B
Measurement: gene expression by RNA-seq
claudin 19. The product of this gene belongs to the claudin family. It plays a major role in tight junction-specific obliteration of the intercellular space, through calcium-independent cell-adhesion activity. Defects in this gene are the cause of hypomagnesemia renal with ocular involvement (HOMGO). HOMGO is a progressive renal disease characterized by primary renal magnesium wasting with hypomagnesemia, hypercalciuria and nephrocalcinosis associated with severe ocular abnormalities such as bilateral chorioretinal scars, macular colobomata, significant myopia and nystagmus. Alternatively spliced transcript variants encoding distinct isoforms have been identified for this gene. [provided by RefSeq, Jun 2010] (NCBI Entrez Gene Database, 149461)

Increased expression (256):
HMGCLL1, GJB4, LRRC53, UCP3, PDE7B, PAX6, SLC22A13, TNC, GABRA1, TAS2R1, ADAD2, PDZD9, UMOD, TOMM20L, RNF17, FOLR1, PDE6A, MYO7A, TNFRSF13B, PARP3, WDR87, IL22RA1, SPINK6, PGAM2, SLC23A3,
HCRTR2, PTGFR, ATOH8, LUZP4, LVRN, STEAP4, RAMP3, ALDH8A1, PRSS22, GPRASP1, BOD1L2, MAGEC3, FAM216B, CRYGB, PNOC, UBE2U, TRPV6, ADAMTSL5, C2orf80, RGPD1, CPB1, TTLL8, PRSS36, KYNU, NUDT18,
CHRDL2, TMEM212, LRTM3, PNLIPRP1, SPI1, STMN4, KRT86, SPRR2F, MLN, TAF9B, APOBEC3A, APOBEC3G, WDR64, SPATS1, SELP, NECTIN4, CIMIP2B, EPCIP, RBM33-DT, CPNE8-AS1, DNAAF6, H2BW2, DIPK1C, GPRASP3, PLPPR4,
MYOCOS, UGT2B4, ZNF705D, GDF6, DAO, C1orf87, CACNA1G, SVEP1, KLHL33, NKX2-6, SLFN14, ZNF436, ZNF99, USH1G, NR1I2, C1orf162, C1orf167, ZAR1L, MYOCD, FRK, FMR1NB, CLDN22, FOXI2, FAM186A, LEF1,
GDF10, TLR6, XPNPEP2, FIBIN, CCL27, KCNK4, NIM1K, RGS11, DLX3, FERMT2, DYDC1, NLRC4, GPR68, CTSW, DCAF12L2, NEK5, ALAS2, FBXO39, ERICH6, GP1BB, SEL1L2, CTSS, ZNF541, SYNGR4, ISLR,
MAP3K19, CAMK2B, CAMK2A, VWA3A, WFDC1, GOLGA6C, MUC16, RDH8, KLHL6, SPHKAP, IL9R, ZNF596, SST, GRIN3A, DKK4, OTC, PPP1R14C, HS3ST6, DYTN, ITGAL, REEP1, CGN, MAP10, PIK3R6, ASAH2,
RBBP8NL, RHAG, LRRC74B, CLEC18A, CCDC78, ZNF835, KCNK15, TAS2R46, ITGAM, PF4V1, SDSL, TGM2, PLA2G4D, MB, ZNF831, GBX2, RNF224, ABCA13, C9orf57, ACSM4, HPGDS, CALML6, BOLL, OPTC, MSMP,
GCGR, ROM1, AOC3, PPEF2, STMN2, ZSWIM1, DNAI3, CBX4, PON3, SVOPL, STK40, EPHX1, GPR137B, RDH16, ASF1B, HDAC8, GPR78, PLEKHG5, L3MBTL4, SETDB1, ELK3, GPBP1, ABCG4, ECEL1, S100Z,
SMURF1, EDRF1, AIDA, SLX4IP, KCNJ13, ZC3HC1, SPRY4, FCRLB, MYH13, CHCT1, CDK5RAP3, INPP4A, BTBD7, AMIGO1, SSC5D, RGPD5, BLNK, TMPRSS11D, OR4D1, BABAM2, FGD4, SIRT1, ACTR6, DECR1, KCNF1,
ACOXL, SGIP1, ARHGAP1, KATNAL1, OR1F1, SOX21, CFAP141, MICAL2, SLC34A2, GLYCTK, SLC22A4, NPTXR, NOL4L, SPIRE2, ME2, SDHAF4, MYNN, IL17RD, LTA4H, ZNF365, METTL6, ARPC3, NHLRC2, SCAND1, DNAH9,
RIT1, CRB2, SLC5A2, CBY3, MTRR, TTLL5

Decreased expression (91):
TEDC1 OR3A2 EIF3I ARID3A ARHGAP24 CLDN19 ADM2 HMX2 TTC39A TMEM171 NINJ2 PHF20 EZR C2orf92 ARHGEF15 LONRF2 AGBL1 DISP2 TSKS SYCP1 ANGPT1 LOC124902694 GGACT KCNIP3 SHISA3
LYVE1 LKAAEAR1 MANSC4 LRRTM2 TMEM86A FMO2 EIF4E1B ZNF750 TCAP MPZL2 TMEM238L ZGLP1 OTOA DEF6 CDK14 FAAP24 STK17A MFSD8 MMP14 FIG4 TCEAL1 ARHGAP39 C1QTNF4 TMEM255B ITGB4
FAM86B1 PCDH9 PEX12 EFCAB8 TENT5B SNRNP200 EPHX3 CXXC1 ZHX1 LCA5L VSTM5 IFIT1 C2CD4C NTNG2 RARB PDE3B AVL9 DEPDC1 PID1 DOCK4 KCTD6 ZNF223 BCAP31 MTA2 MRPL20
IKBKG PPIL2 CLMB NEDD4L TNNT1 CCNA2 ARPC5L SEMA7A PXDC1 MRPL27 BBS1 ANP32A FXYD7 SEL1L3 B4GALT3 SLC39A8
